Set: BRD-A21406558_NCGC00229595-01_A375_6.0_h_10.0_um
Species: Homo sapiens
Database: Harmonizome dataset LINCS L1000 CMAP Signatures of Differentially Expressed Genes for Small Molecules
Set type: small molecule perturbation
Association: gene-small molecule associations by differential expression of gene following small molecule perturbation
Measurement: gene expression by L1000 assay

Increased expression (42):
XBP1, ME1, MMP7, DCN, PRAME, TUBA1A, CXCL14, SERPINB5, CXCL13, IGKV1-5, CYP1B1, CLU, TRPS1, TPD52L1, UGDH, PTGDS, SGK1, SLC1A1, CTSH, FKBP11, C3, 1060P11.3, COL5A1, S100A9, PIK3C2B,
IGFBP4, IRF8, IGKC, SRGN, HSPA1A, DNAJB1, APOD, LUM, LYPD3, IGKV4-1, KYNU, IGL, FOS, IFITM1, AQP3, KRT17, C1orf115

Decreased expression (11):
SORL1, AUTS2, PTX3, ARHGEF2, E2F2, THBS1, DKK3, KRAS, HNRNPC, CLIC4, CEMIP
